# Pexidartinib (hydrochloride)_AN3 CA

Organism: Homo sapiens
Source: Harmonizome dataset Tahoe Therapeutics Tahoe 100M Perturbation Atlas
Set type: drug perturbation
Association: gene-drug perturbation associations by differential expression of gene following drug perturbation
Measurement: gene expression by RNA-seq

Pexidartinib (hydrochloride) perturbation in AN3 CA cell line (Tahoe Therapeutics)

Increased expression (100):
- MEST (mesoderm specific transcript)
- EEF2 (eukaryotic translation elongation factor 2)
- PABPC1 (poly(A) binding protein cytoplasmic 1)
- RPS2 (ribosomal protein S2)
- VIM (vimentin)
- HSP90AB1 (heat shock protein 90 alpha family class B member 1)
- LDHA (lactate dehydrogenase A)
- BNIP3 (BCL2 interacting protein 3)
- SET (SET nuclear proto-oncogene)
- RACK1 (receptor for activated C kinase 1)
- PEG10 (paternally expressed 10)
- LINGO2 (leucine rich repeat and Ig domain containing 2)
- GBE1 (1,4-alpha-glucan branching enzyme 1)
- VEGFA (vascular endothelial growth factor A)
- ZNF292 (zinc finger protein 292)
- ID2 (inhibitor of DNA binding 2)
- IMMP2L (inner mitochondrial membrane peptidase subunit 2)
- RPS12 (ribosomal protein S12)
- DDIT4 (DNA damage inducible transcript 4)
- FGFR1 (fibroblast growth factor receptor 1)
- PCBP2 (poly(rC) binding protein 2)
- RPL37A (ribosomal protein L37a)
- RPS3 (ribosomal protein S3)
- ZFP36L1 (ZFP36 like 1 zinc finger CCCH-type)
- CALR (calreticulin)
- HNRNPA1 (heterogeneous nuclear ribonucleoprotein A1)
- SMC1A (structural maintenance of chromosomes 1A)
- HSPD1 (heat shock protein family D (Hsp60) member 1)
- PDIA3 (protein disulfide isomerase family A member 3)
- PKM (pyruvate kinase M1/2)
- IGF2 (insulin like growth factor 2)
- SOX4 (SRY-box transcription factor 4)
- BNIP3L (BCL2 interacting protein 3 like)
- ID3 (inhibitor of DNA binding 3)
- PIAS2 (protein inhibitor of activated STAT 2)
- CENPF (centromere protein F)
- G3BP2 (G3BP stress granule assembly factor 2)
- NUP58 (nucleoporin 58)
- PHLDA1 (pleckstrin homology like domain family A member 1)
- ALDH1A2 (aldehyde dehydrogenase 1 family member A2)
- EEF1A1 (eukaryotic translation elongation factor 1 alpha 1)
- RPS17 (ribosomal protein S17)
- GPBP1 (GC-rich promoter binding protein 1)
- DNAJC5 (DnaJ heat shock protein family (Hsp40) member C5)
- KPNA5 (karyopherin subunit alpha 5)
- NUCB2 (nucleobindin 2)
- PTP4A2 (protein tyrosine phosphatase 4A2)
- ANKRD17 (ankyrin repeat domain 17)
- RPS8 (ribosomal protein S8)
- CBX3 (chromobox 3)
- FTH1 (ferritin heavy chain 1)
- RSRC2 (arginine and serine rich coiled-coil 2)
- PDIA6 (protein disulfide isomerase family A member 6)
- NFIB (nuclear factor I B)
- CSNK1A1 (casein kinase 1 alpha 1)
- EGFR (epidermal growth factor receptor)
- SPTBN1 (spectrin beta, non-erythrocytic 1)
- SF3B1 (splicing factor 3b subunit 1)
- FER (FER tyrosine kinase)
- PSMD2 (proteasome 26S subunit ubiquitin receptor, non-ATPase 2)
- HUWE1 (HECT, UBA and WWE domain containing E3 ubiquitin protein ligase 1)
- LNPK (lunapark, ER junction formation factor)
- CAND1 (cullin associated and neddylation dissociated 1)
- KIF5B (kinesin family member 5B)
- SCARB2 (scavenger receptor class B member 2)
- TAC4 (tachykinin precursor 4)
- MXI1 (MAX interactor 1, dimerization protein)
- RPL17-C18orf32 (RPL17-C18orf32 readthrough)
- RPL37 (ribosomal protein L37)
- RBBP4 (RB binding protein 4, chromatin remodeling factor)
- KLF10 (KLF transcription factor 10)
- DHRS3 (dehydrogenase/reductase 3)
- RPLP1 (ribosomal protein lateral stalk subunit P1)
- DDX1 (DEAD-box helicase 1)
- SSR1 (signal sequence receptor subunit 1)
- PFN1 (profilin 1)
- KMT2E (lysine methyltransferase 2E (inactive))
- HSP90AA1 (heat shock protein 90 alpha family class A member 1)
- EEF1G (eukaryotic translation elongation factor 1 gamma)
- P4HB (prolyl 4-hydroxylase subunit beta)
- NDRG1 (N-myc downstream regulated 1)
- MLLT10 (MLLT10 histone lysine methyltransferase DOT1L cofactor)
- MATR3 (matrin 3)
- CTDSPL2 (CTD small phosphatase like 2)
- HYOU1 (hypoxia up-regulated 1)
- PPP3R1 (protein phosphatase 3 regulatory subunit B, alpha)
- SPRY4 (sprouty RTK signaling antagonist 4)
- PRELID2 (PRELI domain containing 2)
- YBX1 (Y-box binding protein 1)
- JARID2 (jumonji and AT-rich interaction domain containing 2)
- RPL13A (ribosomal protein L13a)
- TCERG1 (transcription elongation regulator 1)
- PRKD1 (protein kinase D1)
- RNPS1 (RNA binding protein with serine rich domain 1)
- RAB6A (RAB6A, member RAS oncogene family)
- ARGLU1 (arginine and glutamate rich 1)
- FTL (ferritin light chain)
- MKI67 (marker of proliferation Ki-67)
- FBXL5 (F-box and leucine rich repeat protein 5)
- UPF2 (UPF2 regulator of nonsense mediated mRNA decay)

Decreased expression (100):
PRKG1, JMJD1C, PDE4D, TSHZ2, HMGA2, RPS24, KANK1, COL1A2, CADM2, SRPK2, CUX1, HSPA5, AHNAK, AP3B1, GNB1, SCD, ZFAND3, CANX, MACF1, CMSS1, KHDRBS1, RHEB, RERE, IER3, NASP,
MEOX2, VCL, KPNB1, UBE2E1, GAPDH, PTK2, TULP4, FOXC1, LRPPRC, FBXL7, TBL1XR1, NAP1L4, OGA, EIF4G3, ZEB1, EIF3A, PRRC2B, ASPM, ELOVL5, RANBP17, GNAQ, DIAPH3, ARB2A, SHOC2, RNF38,
PRKACB, HDAC8, MTAP, PTMA, TASOR2, PPP6R3, USP34, BRIP1, DNAJC1, TRMT11, EZH2, NR6A1, EPB41L5, RPS6, STIL, DDX17, FAF1, CTBP2, RPLP0, DLG1, AHCYL2, RPS27A, GMDS, COA1, TUBB,
ATAD2, PAXBP1, SENP5, TFDP2, DENND5A, MED13, FARP1, HIP1, GOLGB1, KIAA0232, GATAD2A, MARCHF6, PDE4B, EHMT1, CD2AP, TRIO, UBE2G1, TCF12, DEK, KLHL7, FUT8, APBB2, VPS13D, SLMAP, TNRC18
